Organism: Homo sapiens
Source: Enrichr library LINCS L1000 Chem Pert
Set type: genes differentially expressed after treatment with a drug or compound
Resource: https://clue.io/

Up-regulated or higher (148):
- APBB2 (amyloid beta precursor protein binding family B member 2)
- KCND3 (potassium voltage-gated channel subfamily D member 3)
- AMACR (alpha-methylacyl-CoA racemase)
- CAPRIN1 (cell cycle associated protein 1)
- GABRR2 (gamma-aminobutyric acid type A receptor subunit rho2)
- AHCYL2 (adenosylhomocysteinase like 2)
- NUP133 (nucleoporin 133)
- GABRB3 (gamma-aminobutyric acid type A receptor subunit beta3)
- SLC27A3 (solute carrier family 27 member 3)
- SOX11 (SRY-box transcription factor 11)
- PTPN12 (protein tyrosine phosphatase non-receptor type 12)
- BCR (BCR activator of RhoGEF and GTPase)
- AURKA (aurora kinase A)
- ALDH18A1 (aldehyde dehydrogenase 18 family member A1)
- MYO1F (myosin IF)
- CASKIN2 (CASK interacting protein 2)
- DDX18 (DEAD-box helicase 18)
- SMNDC1 (survival motor neuron domain containing 1)
- RREB1 (ras responsive element binding protein 1)
- TM9SF1 (transmembrane 9 superfamily member 1)
- JUN (Jun proto-oncogene, AP-1 transcription factor subunit)
- TRAPPC3 (trafficking protein particle complex subunit 3)
- BHLHE40 (basic helix-loop-helix family member e40)
- NREP (neuronal regeneration related protein)
- KHDRBS3 (KH RNA binding domain containing, signal transduction associated 3)
- OR10J1 (olfactory receptor family 10 subfamily J member 1)
- ARHGAP12 (Rho GTPase activating protein 12)
- RAC2 (Rac family small GTPase 2)
- TMEM258 (transmembrane protein 258)
- BRD8 (bromodomain containing 8)
- RPL18 (ribosomal protein L18)
- HK1 (hexokinase 1)
- AMZ2 (archaelysin family metallopeptidase 2)
- WNT7A (Wnt family member 7A)
- DICER1 (dicer 1, ribonuclease III)
- BNC2 (basonuclin zinc finger protein 2)
- MAGEB2 (MAGE family member B2)
- ATP6V1C1 (ATPase H+ transporting V1 subunit C1)
- USP14 (ubiquitin specific peptidase 14)
- METTL4 (methyltransferase 4, N6-adenosine)
- HSPH1 (heat shock protein family H (Hsp110) member 1)
- CRYGC (crystallin gamma C)
- BTBD2 (BTB domain containing 2)
- DNAJB2 (DnaJ heat shock protein family (Hsp40) member B2)
- API5 (apoptosis inhibitor 5)
- ADARB1 (adenosine deaminase RNA specific B1)
- CD81 (CD81 molecule)
- NOC2L (NOC2 like nucleolar associated transcriptional repressor)
- PROS1 (protein S)
- KRTAP9-9 (keratin associated protein 9-9)
- ACTG1 (actin gamma 1)
- VAC14 (VAC14 component of PIKFYVE complex)
- HSPA13 (heat shock protein family A (Hsp70) member 13)
- SH3BP5 (SH3 domain binding protein 5)
- ATG4B (autophagy related 4B cysteine peptidase)
- PTK2B (protein tyrosine kinase 2 beta)
- CRTC3 (CREB regulated transcription coactivator 3)
- RECK (reversion inducing cysteine rich protein with kazal motifs)
- PPP1R14B (protein phosphatase 1 regulatory inhibitor subunit 14B)
- PTN (pleiotrophin)
- EPM2A (EPM2A glucan phosphatase, laforin)
- HSP90B1 (heat shock protein 90 beta family member 1)
- DMP1 (dentin matrix acidic phosphoprotein 1)
- ABCC6 (ATP binding cassette subfamily C member 6)
- CDC14B (cell division cycle 14B)
- ATP1B1 (ATPase Na+/K+ transporting subunit beta 1)
- SYNE2 (spectrin repeat containing nuclear envelope protein 2)
- DTL (denticleless E3 ubiquitin protein ligase adapter)
- WSB2 (WD repeat and SOCS box containing 2)
- ID3 (inhibitor of DNA binding 3)
- BCAT2 (branched chain amino acid transaminase 2)
- DKC1 (dyskerin pseudouridine synthase 1)
- LRP5L (LDL receptor related protein 5 like (pseudogene))
- CTNNAL1 (catenin alpha like 1)
- CD47 (CD47 molecule)
- CDX1 (caudal type homeobox 1)
- XK (X-linked Kx blood group antigen, Kell and VPS13A binding protein)
- EPS8 (EGFR pathway substrate 8, signaling adaptor)
- ZNF586 (zinc finger protein 586)
- CYLD (CYLD lysine 63 deubiquitinase)
- NUS1P3 (NUS1 pseudogene 3)
- FUBP1 (far upstream element binding protein 1)
- EPCAM (epithelial cell adhesion molecule)
- HLA-F-AS1 (HLA-F antisense RNA 1)
- NR2F6 (nuclear receptor subfamily 2 group F member 6)
- BSPRY (B-box and SPRY domain containing)
- NPEPL1 (aminopeptidase like 1)
- IFT122 (intraflagellar transport 122)
- ANXA2P1 (annexin A2 pseudogene 1)
- AVP (arginine vasopressin)
- KAT7 (lysine acetyltransferase 7)
- PDGFRA (platelet derived growth factor receptor alpha)
- FKBP1A (FKBP prolyl isomerase 1A)
- ACSBG1 (acyl-CoA synthetase bubblegum family member 1)
- MAU2 (MAU2 sister chromatid cohesion factor)
- IPO7 (importin 7)
- ASRGL1 (asparaginase and isoaspartyl peptidase 1)
- LAX1 (lymphocyte transmembrane adaptor 1)
- CLN3 (CLN3 lysosomal/endosomal transmembrane protein, battenin)
- GJD2 (gap junction protein delta 2)
- TP53BP1 (tumor protein p53 binding protein 1)
- ELL (elongation factor for RNA polymerase II)
- ANXA2P2 (annexin A2 pseudogene 2)
- LOXL1 (lysyl oxidase like 1)
- NPRL2 (NPR2 like, GATOR1 complex subunit)
- ITGB6 (integrin subunit beta 6)
- RPA1 (replication protein A1)
- PNLIPRP2 (pancreatic lipase related protein 2 (gene/pseudogene))
- DDX31 (DEAD-box helicase 31)
- KANSL1L (KAT8 regulatory NSL complex subunit 1 like)
- TRIM13 (tripartite motif containing 13)
- EPHB1 (EPH receptor B1)
- PKLR (pyruvate kinase L/R)
- AICDA (activation induced cytidine deaminase)
- ADH5 (alcohol dehydrogenase 5 (class III), chi polypeptide)
- ERGIC3 (ERGIC and golgi 3)
- ABCE1 (ATP binding cassette subfamily E member 1)
- MELK (maternal embryonic leucine zipper kinase)
- HS2ST1 (heparan sulfate 2-O-sulfotransferase 1)
- KRTAP1-1 (keratin associated protein 1-1)
- CYLC1 (cylicin 1)
- ABCA1 (ATP binding cassette subfamily A member 1)
- KCNK7 (potassium two pore domain channel subfamily K member 7)
- RAD50 (RAD50 double strand break repair protein)
- ALDOB (aldolase, fructose-bisphosphate B)
- IGHM (immunoglobulin heavy constant mu)
- GLRA3 (glycine receptor alpha 3)
- MISP (mitotic spindle positioning)
- C2orf68 (chromosome 2 open reading frame 68)
- ERG28 (ergosterol biosynthesis 28 homolog)
- LOC100170939
- PRY (PTPN13 like Y-linked)
- KIF18B (kinesin family member 18B)
- APIP (APAF1 interacting protein)
- ITGB5 (integrin subunit beta 5)
- ITGB3 (integrin subunit beta 3)
- CASP1 (caspase 1)
- FDFT1 (farnesyl-diphosphate farnesyltransferase 1)
- EP300 (EP300 lysine acetyltransferase)
- RPAP1 (RNA polymerase II associated protein 1)
- KNG1 (kininogen 1)
- GYS1 (glycogen synthase 1)
- ARL3 (ARF like GTPase 3)
- ZNF451 (zinc finger protein 451)
- SYNGR3 (synaptogyrin 3)
- CRY2 (cryptochrome circadian regulator 2)
- FGF21 (fibroblast growth factor 21)
- REEP4 (receptor accessory protein 4)

Down-regulated or lower (59):
BAHCC1, GPR161, REX1BD, ZNHIT6, CPA2, CASP10, ZNHIT3, UTP25, TCF20, TAOK2, GTF2E2, SHTN1, ACOX1, AMDHD2, NVL, TGFB1, ZNHIT2, ZNF79, TRAPPC6A, RAB11B, DECR2, ATXN2L, CAPN9, CHST3, DPT,
COPS8, LST1, ALG8, COL10A1, LSM14A, ISL1, ZNF783, COX7C, IL6ST, BRD3OS, NPY, MARS1, AGGF1, CLCNKB, CLINT1, CENPS, GAPDH, NRG1, PDPK1, OCM2, CSN1S1, CPSF7, ETF1, BAZ2A, MTCL1,
NPM1, ARHGAP35, LHX2, LRPAP1, GM2A, ATP2A3, NET1, BPESC1, ARHGEF6

Set: CPC018 MCF7 6H-ch 55-10.0
